CPC006 A549 6H-(-)-gallocatechin gallate-88.8
Homo sapiens, Enrichr library LINCS L1000 Chem Pert

Set type: genes differentially expressed after treatment with a drug or compound
Resource: https://clue.io/

Up-regulated or higher (59):
- AASS (aminoadipate-semialdehyde synthase)
- ABCA4 (ATP binding cassette subfamily A member 4)
- ADH5 (alcohol dehydrogenase 5 (class III), chi polypeptide)
- ALDOA (aldolase, fructose-bisphosphate A)
- AP2S1 (adaptor related protein complex 2 subunit sigma 1)
- APC2 (APC regulator of Wnt signaling pathway 2)
- ARSL (arylsulfatase L)
- ASAP3 (ArfGAP with SH3 domain, ankyrin repeat and PH domain 3)
- ASMTL (acetylserotonin O-methyltransferase like)
- ASRGL1 (asparaginase and isoaspartyl peptidase 1)
- ATF4 (activating transcription factor 4)
- ATP6V1E1 (ATPase H+ transporting V1 subunit E1)
- B3GALT4 (beta-1,3-galactosyltransferase 4)
- BIRC2 (baculoviral IAP repeat containing 2)
- BRD4 (bromodomain containing 4)
- C2CD5 (C2 calcium dependent domain containing 5)
- C5 (complement C5)
- CA4 (carbonic anhydrase 4)
- CAT (catalase)
- CCL25 (C-C motif chemokine ligand 25)
- CCNC (cyclin C)
- CHML (CHM like Rab escort protein)
- CLEC1B (C-type lectin domain family 1 member B)
- CLEC4A (C-type lectin domain family 4 member A)
- CLTA (clathrin light chain A)
- CORIN (corin, serine peptidase)
- DPYSL4 (dihydropyrimidinase like 4)
- ENTPD4 (ectonucleoside triphosphate diphosphohydrolase 4)
- EPS15 (epidermal growth factor receptor pathway substrate 15)
- EPS8 (EGFR pathway substrate 8, signaling adaptor)
- FAM234B (family with sequence similarity 234 member B)
- FLJ42627 (uncharacterized LOC645644)
- GADD45B (growth arrest and DNA damage inducible beta)
- GPC1 (glypican 1)
- GTF2H3 (general transcription factor IIH subunit 3)
- HCG4B (HLA complex group 4B)
- HDAC6 (histone deacetylase 6)
- HDC (histidine decarboxylase)
- IKBKB (inhibitor of nuclear factor kappa B kinase subunit beta)
- IMPDH1 (inosine monophosphate dehydrogenase 1)
- IRS4 (insulin receptor substrate 4)
- ISL1 (ISL LIM homeobox 1)
- ITGB3 (integrin subunit beta 3)
- ITIH3 (inter-alpha-trypsin inhibitor heavy chain 3)
- ITPR1 (inositol 1,4,5-trisphosphate receptor type 1)
- KAT2B (lysine acetyltransferase 2B)
- KAT8 (lysine acetyltransferase 8)
- NPBWR2 (neuropeptides B and W receptor 2)
- PIGF (phosphatidylinositol glycan anchor biosynthesis class F)
- PMP22 (peripheral myelin protein 22)
- PNLIPRP2 (pancreatic lipase related protein 2 (gene/pseudogene))
- SOX4 (SRY-box transcription factor 4)
- ST3GAL6 (ST3 beta-galactoside alpha-2,3-sialyltransferase 6)
- STIMATE (STIM activating enhancer)
- TPI1 (triosephosphate isomerase 1)
- TRIM13 (tripartite motif containing 13)
- UBE2C (ubiquitin conjugating enzyme E2 C)
- WASHC3 (WASH complex subunit 3)
- XPNPEP2 (X-prolyl aminopeptidase 2)

Down-regulated or lower (38):
- AAK1 (AP2 associated kinase 1)
- ACTL8 (actin like 8)
- ANAPC5 (anaphase promoting complex subunit 5)
- AOX1 (aldehyde oxidase 1)
- AP1M2 (adaptor related protein complex 1 subunit mu 2)
- ARID4A (AT-rich interaction domain 4A)
- ARL4C (ARF like GTPase 4C)
- ATG9A (autophagy related 9A)
- ATN1 (atrophin 1)
- CACNA1I (calcium voltage-gated channel subunit alpha1 I)
- CAPZA2 (capping actin protein of muscle Z-line subunit alpha 2)
- CD24 (CD24 molecule)
- CD36 (CD36 molecule (CD36 blood group))
- CDH6 (cadherin 6)
- CIZ1 (CDKN1A interacting zinc finger protein 1)
- CLTC (clathrin heavy chain)
- COG7 (component of oligomeric golgi complex 7)
- CREBL2 (cAMP responsive element binding protein like 2)
- CRY2 (cryptochrome circadian regulator 2)
- CYP2C9 (cytochrome P450 family 2 subfamily C member 9)
- DNAJB6 (DnaJ heat shock protein family (Hsp40) member B6)
- DNTTIP2 (deoxynucleotidyltransferase terminal interacting protein 2)
- DPY19L2P2 (DPY19L2 pseudogene 2)
- ETF1 (eukaryotic translation termination factor 1)
- FAM13A (family with sequence similarity 13 member A)
- FGFR2 (fibroblast growth factor receptor 2)
- GAR1 (GAR1 ribonucleoprotein)
- GTF2E2 (general transcription factor IIE subunit 2)
- H2BC8 (H2B clustered histone 8)
- HADHA (hydroxyacyl-CoA dehydrogenase trifunctional multienzyme complex subunit alpha)
- HNRNPH2 (heterogeneous nuclear ribonucleoprotein H2)
- HSPA1A (heat shock protein family A (Hsp70) member 1A)
- KCNK7 (potassium two pore domain channel subfamily K member 7)
- MAMLD1 (mastermind like domain containing 1)
- NUP93 (nucleoporin 93)
- PGRMC1 (progesterone receptor membrane component 1)
- SEC61A2 (SEC61 translocon subunit alpha 2)
- SUB1 (SUB1 regulator of transcription)
